Collagen frequently animal genetic diseases, PMC6744580 (Table1)
Homo sapiens, Enrichr library Table Mining of CRISPR Studies

Study: PMC6744580
Set type: hits from tables of published CRISPR screens

Genes (13):
- COL7A1 (collagen type VII alpha 1 chain)
- COL4A6 (collagen type IV alpha 6 chain)
- COL18A1 (collagen type XVIII alpha 1 chain)
- COL6A1 (collagen type VI alpha 1 chain)
- COL4A5 (collagen type IV alpha 5 chain)
- COL15A1 (collagen type XV alpha 1 chain)
- COL6A3 (collagen type VI alpha 3 chain)
- COL4A2 (collagen type IV alpha 2 chain)
- COL4A4 (collagen type IV alpha 4 chain)
- COL6A4
- COL4A1 (collagen type IV alpha 1 chain)
- COL4A3 (collagen type IV alpha 3 chain)
- COL17A1 (collagen type XVII alpha 1 chain)
